Gene set: Tmem87a OE mouse GSE46600 sample 243
Species: Mus musculus
Database: Enrichr library Gene Perturbations from GEO
Study: GSE46600
Set type: genes differentially expressed after knockdown, knockout, mutation or overexpression of the named gene
Resource: http://www.ncbi.nlm.nih.gov/geo/

Up-regulated or higher (208):
Rps20 Romo1 Saraf Erdr1x Igtp Iglc2 Lgals1 Rpl3 Rpl35a Ccnd2 Pfn1 Rpl23a Rpl36al Rpl36a Dapl1 Rpl28 Rpl24 H2bc13 Eef1a1 Rpl19 Cox7a2l Ifi213 Cd3d Rpl6 Rps29 Atp6v1d
Trim30a Iigp1 Mettl23 Rpl8 Polr2k Ptpn18 Tmem14c Rpl34 Rtp4 GM2397 Dock2 Rpl21 Ly6a H2-K1 Nsa2 Tuba4a Ms4a4b Lbr Rrm1 Tcl1b3 Pdk1 Rps15a Zfp593 BC094435 Lat
Rpl10 Rpl14 Capza2 Rps23 Rpl37a Ctss S100a11 Vamp8 Rpl7 LOC100044627 Chmp4b Efhd2 2700079J08Rik Klf2 Ptgr3 Slfn2 Gimap3 Mpo Ly6c1 Gatm Rplp0 Tcf7 Rps9 LOC100504949 Ifi27
Rps5 Gm16409 Tuba1b Gm3373 H2-Q6 Txndc17 H2-T23 Ptp4a2 Cd52 Rps26 Rps24 Gmfg Rpl39 Cyb5a Rpl32 Cdk5rap1 Pfdn6 Xaf1 Ifi27l2a Tmem50a Gm10269 Tomm20 Pomp Hcst Ms4a6b
2510039O18Rik Nme2 Coxfa4 Rp9 Uqcrh Rpl13a Gm10268 H4c3 Hars1 LOC100503721 Fyb1 Lcp1 Cyba Plac8 Gm8369 Gm2710 Cdca8 5830407E08Rik Rpl12 H3c3 Kcnn4 3930401B19Rik Rpl11 Rps10 Khdrbs1
Rpl26 Rps28 Nsg2 Snrpe Pfdn5 Pink1 Rps2 Trim34a 8030497I03Rik Gimap6 Rps8 Mtif2 D17H6S56E-5 Ndufa6 AW112010 Ifi209 Pcbp2 AI467606 Arl6ip5 Cxcr3 Gm10335 H2-Q7 Max Atp5mj Ifit1bl1
Rbm3 Naca Rpl18 Psmb9 Wdr82 Gm13430 Cep15 Rpl9 Slc28a2 Rpl35 Psmb8 Trim12c Btg1 Fau Rps27rt Smpdl3a Usp39 Ubb-ps Actb Rpl38 Dtx3l Actn1 Ctsg Qdpr Srp19
Tmbim6 Rps27a Cox7a2 H2-T22 Rpl14-ps1 Itgal B2m Rps19 Smc4 Mff Rps15 Prdx3 Rpl17-ps10 Sh3bgrl3 Ms4a4c Tapbp Gbp7 Arpc3 Rps6-ps2 Snhg6 Gimap4 Dnajc17 2410006H16Rik Thy1 Trim12a
H2ac23 Rpl37rt Rpl7a Mid1 Eif2s2 Inpp5b Gm2897

Down-regulated or lower (392):
Fbl, Stmn1, Eif3j1, Nap1l4, Xlr4c, Wdr3, Gpx4, Actn4, Dnajb1, Fh1, Asns, A130071D04Rik, Sh3kbp1, Rsl1d1, Sap18b, Abracl, Tma7, Dut, Actr3, Uqcr11, Eif3d, Tfdp1, Psmb6, Atp5f1d, Prkar1a,
Hnrnpc, Hnrnpm, P2ry10, Gas5, Ciao1, Apeh, Hmgn2-ps1, Stx2, Sfr1, Stard10, Blvrb, Snx3, Atp5f1c, Lyar, Nsun2, Cop1, Ddx39b, Srsf2, Ccnb2, Vcp, Trgv1, Ppm1g, Gm4076, Jchain, Ssrp1,
Tomm40, Ctla2a, Atp5f1b, Psmd12, Eif4b, Igkv12-46, Klf1, Ran, Chchd10, Bag1, Hk1, Mcm3, Rpl10a, Ssna1, Cyc1, Pa2g4, Mtm1, Ap1s3, Hnrnph1, Hsp90b1, Nedd4, Tnfaip3, Rrp1, Ccnl2, Cd3g,
Cdk2ap1, Rps14, Oaz1, Tomm6, Gpbp1, Mknk2, Eif3c, Mcm6, Amd1, Rps12, Lyl1, Cacybp, Dgka, Tsc22d3, Rabggtb, Snrpa1, Tkt, Cdk4, Coro1a, Ppp1r15a, Uqcrc1, Pbdc1, Igkc, Srsf4, Kars1,
Vdac2, Alad, Gps1, H2-L, Psme1, Ezh2, Gapdh, Tcp1, Fth1, Rbmxl1, Rac2, Capzb, Gars1, Txndc12, S100a9, Prpf8, Snrpa, Cfl1, Cxcr4, Rexo2, Glrx5, Plgrkt, E330020D12Rik, Taf10, Ccnl1,
Fos, Cox5b, Nop56, Srsf6, Eif4a2, Eno1b, Nhp2, Eif1, Ppp1cc, Ftl1, S100a8, Smdt1, Ndufb5, Cap1, Mybbp1a, Rhag, Pnn, Arl6ip1, Oat, Eif3g, Phf10, Taldo1, Rars1, Ythdc1, GM19420,
Cct2, ADSS, Arpc4, Uqcrc2, Ppia, Atf4, Atp6v0c, Ube2c, Supt16, Ifitm1, Tmem230, Hmgn5, Calr, Iars1, Wdr46, Ighm, Cd24a, Gnl3, Kpna2, Dnajc7, Cct3, Impdh2, Oaz1-ps, Mcm7, Rpl17,
Rab7, Slc25a5, Ngp, Chordc1, Clint1, Sumo2, Hbb-b1, Rnps1, Lck, Ddx39a, 1200015M12Rik, Hmgn1, Rps16-ps2, C1qbp, Arhgdib, Ddit4, Gpx1, Trim28, Mdh2, Rps17, Aco2, Hdgf, Arhgdia, Atp5f1a, Hmbs,
C230085N15Rik, Mrfap1, Pcna, GM6453, Cct8, Alkbh5, Mcm5, Rab5if, Cd7, Nedd8, Hspa5, Mcm2, Ifitm2, Eif5a, Ca1, Mcl1, Ndufa1, Hax1, Cox5a, Cks2, Psmc5, S100a4, Swi5, Zfas1, 1110038B12Rik,
Rps18, Mthfd1, Igkv8-30, Vim, Cct7, Eif3b, Rnf125, Fxyd5, Nutf2, Nfkbia, Prmt1, Psmc4, Eif2s1, Chmp2a, Tmem87a, Arid1a, Ahcy, Hspa8, Gzma, Gm3150, Ywhaq, Gm5526, Pptc7, Acyp2, Ppp1ca,
Zfp979, Tgtp1, Aqp1, Tmsb4x, Anp32b, Eif4a1, Lgals9, Zfp36, 5830435N17Rik, Ctbp1, Cdc20, Ivns1abp, Gltp, Srsf7, Hnrnpu, Gm6788, Acsl5, AI506816, Ftl2-ps, Cactin, Rps18-ps6, Fkbp8, E430024C06RIK, H3f3a, Gstp1,
Psmb7, P4hb, Hsp90ab1, Prdx6, Dynll1, Rpn1, Dnaja1, Gnb2, Phb2, Hmga1b, F2r, Cd3e, Fam117a, Gm12481, Stip1, Ldb1, Igkv9-120, Hba-a2, Pcbp1, Lig1, Jun, Coa5, Ybx3, Hnrnpa2b1, Hacd1,
Ermap, Ctse, Nudc, Igkv6-23, Cct5, Ankrd13a, Bzw1, Psmd6, Hspe1, Ca2, Gng5, Dazap1, Bsg, Hspd1, Odc1, Scand1, Itgb2, Lsp1, Sirt7, Arf1, Gramd1a, Hypk, Pdcd5, Tpi1, Xpnpep1,
Pabpc1, Ccnb1ip1, Cct6a, Atp5pf, Pebp1, Tecr, Ppid, Ahsp, Mrpl30, Akr1a1, Srm, Hsph1, Ddx5, Clta, Cytip, Npm1, Cdc42, Rhd, Dhx15, Prdx2, Lrrc59, Mki67, Sgk1, Eif3f, Jtb,
Gm16374, Dek, Snrpd1, Ctnnb1, Cst3, Magoh, Cfdp1, Slc25a3, Gm8096, Snrpb, Rsrp1, Hnrnpa1, Rps11, Klra16, Hsp90aa1, Myl6, Zfp36l2, Hnrnpf, Ldha, 5830469G19Rik, Atp1b3, Myh10, Ndufb9, Anapc5, Wdr1,
Mta2, Dusp1, Eftud2, Ruvbl2, Ptgr1, Carnmt1, Mogs, Adcy7, Chaserr, Clk1, Igfbp4, Ubac1, Ifi47, Igh-VJ558, Txnip, Ubc, H3f5
